Organism: Homo sapiens
Source: Harmonizome dataset Carcinogenome Chemical Perturbation Carcinogenicity Signatures
Set type: small molecule perturbation
Association: gene-small molecule perturbation associations by differential expression of gene following small molecule perturbation
Measurement: gene expression by L1000 assay

Increased expression (14):
- FGFR4 (fibroblast growth factor receptor 4)
- PCK2 (phosphoenolpyruvate carboxykinase 2, mitochondrial)
- UBQLN2 (ubiquilin 2)
- CARMIL1 (capping protein regulator and myosin 1 linker 1)
- STAMBP (STAM binding protein)
- DYRK3 (dual specificity tyrosine phosphorylation regulated kinase 3)
- HSD17B11 (hydroxysteroid 17-beta dehydrogenase 11)
- LYRM1 (LYR motif containing 1)
- ASNS (asparagine synthetase (glutamine-hydrolyzing))
- MTHFD2 (methylenetetrahydrofolate dehydrogenase (NADP+ dependent) 2, methenyltetrahydrofolate cyclohydrolase)
- CHAC1 (ChaC glutathione specific gamma-glutamylcyclotransferase 1)
- TLCD3A (TLC domain containing 3A)
- GNA15 (G protein subunit alpha 15)
- PHGDH (phosphoglycerate dehydrogenase)

Decreased expression (22):
TRAPPC3 HMG20B BASP1 REEP5 HSPA1A SNCA ADH5 CBR3 MEAF6 MRPS15 ZMYM4 CORO1A TRAPPC6A DNAJC7 GNL2 S100PBP SEC31B RNF146 AGO1 MAP7D1 SNIP1 PSMB2

Gene list: CRCGN016_MCF10A.TP53.M_24H:D06
nTZDpa 5.56 um perturbation at 24 h in MCF10A.TP53.M (Carcinogenome)
